# LJP009 HEPG2 24H-CGP-60474-1.11

Organism: Homo sapiens
Source: Enrichr library LINCS L1000 Chem Pert
Set type: genes differentially expressed after treatment with a drug or compound
Resource: https://clue.io/

Up-regulated or higher (102):
F12, IFITM1, PFKM, IL6ST, IL7R, SLC39A8, TRBC1, ECI1, KCNJ2, COL6A3, GPNMB, GHR, HLA-DMA, PPT1, SERPINE1, RPA3, PDZK1, ID4, HLA-DQB1, SORD, CUL4B, PROS1, TRD, TMEM106C, IGFBP2,
ZNF586, CD3D, CKB, AQP9, PSMB9, IFI30, CPVL, CD8A, KCNMA1, EGR1, NUPR1, MDFIC, ACP5, CRTAP, RGS10, SLC35E3, SERPINA1, COTL1, RABGAP1L, CA12, HLA-DPB1, DNAJC12, CXCL10, KDM4B, ENSA,
NIBAN1, PDK4, MAN2B1, HLA-DPA1, STC1, COL3A1, LEF1, ANPEP, CHI3L1, AMFR, TUSC3, ENPEP, GNS, MMP19, TXNIP, TMPRSS3, APOBEC3G, LDOC1, RASGRP1, CCL5, ETV1, POLR2L, DRAP1, MSN, ZDHHC11,
RCAN1, CAPG, ADD3, IFITM2, TTC3, MT1M, ATP2B1, CCL8, ISYNA1, PLS3, SDC2, CLU, PLAAT4, CTSZ, SH3BGRL3, GSTP1, CTSD, ITPR1, EYA1, NELL2, ALDH1A3, IFITM3, MME, TWIST1, ACAA1,
TBC1D9, AOX1

Down-regulated or lower (112):
- ADGRG6 (adhesion G protein-coupled receptor G6)
- AKR1B10 (aldo-keto reductase family 1 member B10)
- ARG1 (arginase 1)
- ATP1B1 (ATPase Na+/K+ transporting subunit beta 1)
- BAZ1A (bromodomain adjacent to zinc finger domain 1A)
- BTBD3 (BTB domain containing 3)
- CALML5 (calmodulin like 5)
- CASP7 (caspase 7)
- CCNA2 (cyclin A2)
- CCNB2 (cyclin B2)
- CDC20 (cell division cycle 20)
- CDC25A (cell division cycle 25A)
- CDK1 (cyclin dependent kinase 1)
- CDKN1B (cyclin dependent kinase inhibitor 1B)
- CEACAM5 (CEA cell adhesion molecule 5)
- CEBPA (CCAAT enhancer binding protein alpha)
- CEBPB (CCAAT enhancer binding protein beta)
- CHORDC1 (cysteine and histidine rich domain containing 1)
- CLTC (clathrin heavy chain)
- CXCL8 (C-X-C motif chemokine ligand 8)
- CYTL1 (cytokine like 1)
- DDX21 (DExD-box helicase 21)
- DLGAP5 (DLG associated protein 5)
- DNAJA1 (DnaJ heat shock protein family (Hsp40) member A1)
- DNAJB1 (DnaJ heat shock protein family (Hsp40) member B1)
- FABP5 (fatty acid binding protein 5)
- FASTKD5 (FASTK mitochondrial RNA regulator 5)
- FERMT1 (FERM domain containing kindlin 1)
- GINS1 (GINS complex subunit 1)
- GLRX (glutaredoxin)
- HMGCS1 (3-hydroxy-3-methylglutaryl-CoA synthase 1)
- HMOX1 (heme oxygenase 1)
- HPGD (15-hydroxyprostaglandin dehydrogenase)
- HSPA1A (heat shock protein family A (Hsp70) member 1A)
- HSPA5 (heat shock protein family A (Hsp70) member 5)
- HSPA8 (heat shock protein family A (Hsp70) member 8)
- HSPH1 (heat shock protein family H (Hsp110) member 1)
- IDH3B (isocitrate dehydrogenase (NAD(+)) 3 non-catalytic subunit beta)
- IDI1 (isopentenyl-diphosphate delta isomerase 1)
- IER5 (immediate early response 5)
- IGFBP4 (insulin like growth factor binding protein 4)
- IGKV1-5 (immunoglobulin kappa variable 1-5)
- IGKV4-1 (immunoglobulin kappa variable 4-1)
- IGL (immunoglobulin lambda locus)
- JAG1 (jagged canonical Notch ligand 1)
- JCHAIN (joining chain of multimeric IgA and IgM)
- JMJD6 (jumonji domain containing 6, arginine demethylase and lysine hydroxylase)
- KLK11 (kallikrein related peptidase 11)
- KPNA2 (karyopherin subunit alpha 2)
- KRT23 (keratin 23)
- LDLR (low density lipoprotein receptor)
- MAFF (MAF bZIP transcription factor F)
- MAP3K4 (mitogen-activated protein kinase kinase kinase 4)
- MARCKS (myristoylated alanine rich protein kinase C substrate)
- MED17 (mediator complex subunit 17)
- MKKS (MKKS centrosomal shuttling protein)
- MRPS12 (mitochondrial ribosomal protein S12)
- MRPS2 (mitochondrial ribosomal protein S2)
- MYBPC1 (myosin binding protein C1)
- MYC (MYC proto-oncogene, bHLH transcription factor)
- NFIL3 (nuclear factor, interleukin 3 regulated)
- NFKBIA (NFKB inhibitor alpha)
- NOP56 (NOP56 ribonucleoprotein)
- NR1H2 (nuclear receptor subfamily 1 group H member 2)
- NUP62 (nucleoporin 62)
- NXT1 (nuclear transport factor 2 like export factor 1)
- OPN3 (opsin 3)
- PACSIN3 (protein kinase C and casein kinase substrate in neurons 3)
- PCNA (proliferating cell nuclear antigen)
- PLK1 (polo like kinase 1)
- PNN (pinin, desmosome associated protein)
- PNP (purine nucleoside phosphorylase)
- POU2AF1 (POU class 2 homeobox associating factor 1)
- PPP2R3C (protein phosphatase 2 regulatory subunit B''gamma)
- PRNP (prion protein (Kanno blood group))
- PUF60 (poly(U) binding splicing factor 60)
- RAE1 (ribonucleic acid export 1)
- RAPGEF2 (Rap guanine nucleotide exchange factor 2)
- RASSF2 (Ras association domain family member 2)
- RNF138 (ring finger protein 138)
- S100A7 (S100 calcium binding protein A7)
- S100P (S100 calcium binding protein P)
- SEC23B (SEC23 homolog B, COPII component)
- SERPINB2 (serpin family B member 2)
- SERPINB3 (serpin family B member 3)
- SIK1 (salt inducible kinase 1)
- SLC16A3 (solute carrier family 16 member 3)
- SLC38A2 (solute carrier family 38 member 2)
- SMAD1 (SMAD family member 1)
- SNRPB (small nuclear ribonucleoprotein polypeptides B and B1)
- SNRPB2 (small nuclear ribonucleoprotein polypeptide B2)
- SNX5 (sorting nexin 5)
- SOX4 (SRY-box transcription factor 4)
- SYNCRIP (synaptotagmin binding cytoplasmic RNA interacting protein)
- TCP1 (t-complex 1)
- TGFBR2 (transforming growth factor beta receptor 2)
- TIMM9 (translocase of inner mitochondrial membrane 9)
- TLE1 (TLE family member 1, transcriptional corepressor)
- TMX4 (thioredoxin related transmembrane protein 4)
- TOP2A (DNA topoisomerase II alpha)
- TUBB2A (tubulin beta 2A class IIa)
- TUBB3 (tubulin beta 3 class III)
- TUBB4B (tubulin beta 4B class IVb)
- TXLNA (taxilin alpha)
- UBE2C (ubiquitin conjugating enzyme E2 C)
- USP7 (ubiquitin specific peptidase 7)
- VAPA (VAMP associated protein A)
- VCAN (versican)
- VCP (valosin containing protein)
- XBP1 (X-box binding protein 1)
- YTHDF1 (YTH N6-methyladenosine RNA binding protein F1)
- ZMYM2 (zinc finger MYM-type containing 2)
